5-Fluorouracil_NCI-H23
Homo sapiens, Harmonizome dataset Tahoe Therapeutics Tahoe 100M Perturbation Atlas

5-Fluorouracil perturbation in NCI-H23 cell line (Tahoe Therapeutics)

Set type: drug perturbation
Association: gene-drug perturbation associations by differential expression of gene following drug perturbation
Measurement: gene expression by RNA-seq

Increased expression (100):
TXNRD1, AKAP12, HSP90AB1, GRAMD1B, ERRFI1, PABPC1, RAD51B, KDM2A, ANO6, IMMP2L, EXOC4, JMJD1C, HERC4, TRIO, KPNA4, ELL2, SYNE2, ASH1L, SIPA1L1, AKT3, ITGB1, IGF2BP3, CSNK1A1, MYPN, NFAT5,
PTPN12, TOP2A, RTN4, PDE4D, SEMA3C, UBR5, STC1, GPHN, EIF4B, TPM3, SMURF2, ARID2, SLC2A3, BIRC2, STAT1, TNRC6B, BCAS3, YWHAZ, OSMR, TAS2R14, NCAPD2, NIPBL, XPO1, MKI67, TM4SF1,
VPS13B, ACTR2, ZBTB20, EIF4G3, PTK2, PGK1, SRGAP1, TBC1D5, FER, NFE2L2, EML4, RUSC2, MARCHF4, FUT8, NF1, YES1, BNIP3L, BMAL2, LATS2, CCT4, MAP3K14, RASAL2, RERE, SINHCAF, SENP6,
NCOR1, ITGA2, MDM2, TIPARP, PTGES3, PPP2R5E, ZNF292, BRWD1, MMP12, TRIP12, ITCH, AHNAK, PPP1R21, FBXL17, SBF2, ANKRD36, MARCHF7, TTC17, KMT2A, ERC1, SUPT3H, YBX3, SNX27, THSD4, DARS1

Decreased expression (100):
- GAPDH (glyceraldehyde-3-phosphate dehydrogenase)
- TMSB10 (thymosin beta 10)
- PTMA (prothymosin alpha)
- RPL35A (ribosomal protein L35a)
- RPLP1 (ribosomal protein lateral stalk subunit P1)
- RPL37A (ribosomal protein L37a)
- RPS8 (ribosomal protein S8)
- HSP90B1 (heat shock protein 90 beta family member 1)
- RPS19 (ribosomal protein S19)
- RPL23 (ribosomal protein L23)
- RPS29 (ribosomal protein S29)
- RPS27 (ribosomal protein S27)
- RPS21 (ribosomal protein S21)
- VIM (vimentin)
- RPL26 (ribosomal protein L26)
- RPS15 (ribosomal protein S15)
- EGR1 (early growth response 1)
- HSPA5 (heat shock protein family A (Hsp70) member 5)
- RPL34 (ribosomal protein L34)
- MT2A (metallothionein 2A)
- YWHAB (tyrosine 3-monooxygenase/tryptophan 5-monooxygenase activation protein beta)
- RPS10 (ribosomal protein S10)
- RPLP2 (ribosomal protein lateral stalk subunit P2)
- RPL37 (ribosomal protein L37)
- YBX1 (Y-box binding protein 1)
- RPL36 (ribosomal protein L36)
- RPL31 (ribosomal protein L31)
- RPL38 (ribosomal protein L38)
- FTL (ferritin light chain)
- RPS6 (ribosomal protein S6)
- RPS3 (ribosomal protein S3)
- RPS12 (ribosomal protein S12)
- PFN1 (profilin 1)
- EIF4A1 (eukaryotic translation initiation factor 4A1)
- RPL27 (ribosomal protein L27)
- NAP1L1 (nucleosome assembly protein 1 like 1)
- HSP90AA1 (heat shock protein 90 alpha family class A member 1)
- RPS23 (ribosomal protein S23)
- HNRNPA2B1 (heterogeneous nuclear ribonucleoprotein A2/B1)
- RPL8 (ribosomal protein L8)
- RPL17-C18orf32 (RPL17-C18orf32 readthrough)
- RACK1 (receptor for activated C kinase 1)
- PDE10A (phosphodiesterase 10A)
- TPM2 (tropomyosin 2)
- RPL12 (ribosomal protein L12)
- RPL28 (ribosomal protein L28)
- RPL9 (ribosomal protein L9)
- RPL19 (ribosomal protein L19)
- ATP5F1E (ATP synthase F1 subunit epsilon)
- PCBP2 (poly(rC) binding protein 2)
- RBM39 (RNA binding motif protein 39)
- RPLP0 (ribosomal protein lateral stalk subunit P0)
- RPL13A (ribosomal protein L13a)
- RPL35 (ribosomal protein L35)
- EIF1 (eukaryotic translation initiation factor 1)
- GPX4 (glutathione peroxidase 4)
- RPS20 (ribosomal protein S20)
- MYL12B (myosin light chain 12B)
- RPL32 (ribosomal protein L32)
- PPDPF (pancreatic progenitor cell differentiation and proliferation factor)
- SHANK2 (SH3 and multiple ankyrin repeat domains 2)
- KCNMA1 (potassium calcium-activated channel subfamily M alpha 1)
- RPL5 (ribosomal protein L5)
- RPL11 (ribosomal protein L11)
- RPS25 (ribosomal protein S25)
- RPS4X (ribosomal protein S4 X-linked)
- FUS (FUS DNA/RNA binding protein)
- RPS16 (ribosomal protein S16)
- HMGB1 (high mobility group box 1)
- RPS17 (ribosomal protein S17)
- TPT1 (tumor protein, translationally-controlled 1)
- HLA-B (major histocompatibility complex, class I, B)
- GSTP1 (glutathione S-transferase pi 1)
- RPL36A (ribosomal protein L36a)
- IER3 (immediate early response 3)
- POTEF (POTE ankyrin domain family member F)
- SF3B2 (splicing factor 3b subunit 2)
- SEPTIN2 (septin 2)
- CAVIN1 (caveolae associated protein 1)
- ITPR2 (inositol 1,4,5-trisphosphate receptor type 2)
- AEBP2 (AE binding protein 2)
- PSMA7 (proteasome 20S subunit alpha 7)
- RPS27A (ribosomal protein S27a)
- S100A10 (S100 calcium binding protein A10)
- CALR (calreticulin)
- SSB (small RNA binding exonuclease protection factor La)
- ACTG1 (actin gamma 1)
- GOLGA4 (golgin A4)
- LDHB (lactate dehydrogenase B)
- RPS14 (ribosomal protein S14)
- DNAJA1 (DnaJ heat shock protein family (Hsp40) member A1)
- RPS13 (ribosomal protein S13)
- EIF5B (eukaryotic translation initiation factor 5B)
- TCEAL4 (transcription elongation factor A like 4)
- RPS5 (ribosomal protein S5)
- EEF1G (eukaryotic translation elongation factor 1 gamma)
- S100A11 (S100 calcium binding protein A11)
- HNRNPH1 (heterogeneous nuclear ribonucleoprotein H1)
- RPL18 (ribosomal protein L18)
- RPS11 (ribosomal protein S11)
